Organism: Homo sapiens
Source: Enrichr library Gene Perturbations from GEO
Set type: genes differentially expressed after knockdown, knockout, mutation or overexpression of the named gene
Resource: http://www.ncbi.nlm.nih.gov/geo/

Up-regulated or higher (353):
SECISBP2L, LINC00327, LOC101927604, ODAD4, SLC37A3, LOC100506021, CNEP1R1, CPE, INSL4, GPC2, DDIT4L, MIR31HG, GRAMD1C, TAF7L, LGSN, ZNF665, DMBT1, RPL21P19, OLFML2A, MGC70870, STK38L, CCDC80, ADAP2, NPTN, PIGW,
CD200, LOC100287696, LRRC57, GREM2, RPL10L, ATP6V0A4, ANG, TMEM128, DSC2, MAPK1IP1L, SAT1, TNFSF15, PCP4, SMIM30, POPDC1, TYRP1, LOC375196, CKAP2, ITGA5, MAMDC2, CENPK, CYP24A1, LYSMD3, CHL1, GCA,
ZNF808, EPCAM, ZNF823, COL1A1, ZNF486, IRS1, PIERCE2, ANXA2P1, ZNF329, SGK3, TMSB15A, ZBTB41, SPATA2L, P2RY8, ENPP1, LINGO2, CYFIP2, EDNRA, NPY1R, RPL7AP9, ZNF57, MFAP2, GPRIN3, EOGT, PLA2R1,
ZNF354A, LOC283357, CREM, RRP15, ATAD1, C5orf15, SYT17, CCL7, APOC1, LOC338620, ENO2, WIPI1, PPARGC1A, CLGN, PSKH2, MAGEB6, SUSD5, ACTA2-AS1, PTGS1, ZNF28, B3GLCT, ARSJ, ZNF205-AS1, NEXN, KISS1R,
COL5A2, PROS1, LAMP3, COL8A1, PCSK2, ZNF430, CXADR, SSC5D, FSTL4, INAFM1, MUC1, ABCB1, ANKDD1A, LOC284561, DNER, LUM, VLDLR, MANSC1, TP53INP2, B4GALT4, GAPT, FKBP14, RPS4XP6, HUNK, FGFBP3,
CFHR1, TFAP2C, CCT6B, CD83, CARD8-AS1, FAM177A1, PIP4P2, KDELR3, RNF167, MYO5C, NCEH1, CCPG1, SKIDA1, SLC44A3, CFAP418, CHI3L1, HOOK1, PIWIL4, RPS10, ITGB6, CLDN1, TSPAN13, PCSK1, POGLUT2, SALL4,
FBLN5, H2BC3, MED4, IKBIP, RBM14-RBM4, GCH1, ZSCAN16, ELOVL7, POSTN, ABHD3, FBXO32, CPED1, NCKAP5, LPAR1, PTGR2, MAP7, GPR37, CTTNBP2, RPL23AP7, TNFRSF19, TRIM22, HSPA13, SLC12A8, HCP5, ARMCX3,
OGFRL1, TOX, MAP2, TRPC3, BEX2, SLC16A14, POC1B, ITGA1, ANXA2P2, CEMIP2, SLAIN1, H2BC14, FAM110C, SERTM1, NEK7, SIRT1, CBR3, CRYAB, LOC728903, PODNL1, PCOTH, RPL23AP32, KLHL13, LACTB2, PHAX,
GLIS3, ARMCX2, AKAP12, AIRIM, SDHAF3, IGF1, HEATR5A, TMEM123, ADAMTS8, CGA, REEP3, PLAUR, PDE1C, TMED7, TRIB2, LNCAROD, IL7R, SOCS5, MYLK, FAM161B, DEPDC1B, TVP23B, NINJ2, TMEM92, ZNF112,
UBBP2, PITX2, KLHL2, PTGS2, LOC642817, SCG2, ACTBP9, LOC286052, DSP, RABAC1, TRIM6, FBLN7, LIG4, ACSL3, HAS2, COL15A1, LOC100293160, IL15, SLC19A2, TNFAIP3, LGR6, ROBO2, RNASE4, SGPP1, ADGRD1,
MIR100HG, TFPI2, POTEKP, SGMS1, STEAP4, ZNG1F, PDGFRL, LOC100507263, ULBP2, H1-3, PCDHA1, RAB3C, ADAMTS1, ADRA2A, CRY1, SPIN4, CHSY3, LRIG3, RFLNB, RAET1E, FAM8A1, IGFBPL1, LOC100506691, TSPAN18, LINC02870,
CD24, CHRNA9, NCR3LG1, ITM2B, FZD10, GPR137C, GALNT13, USH1C, NEDD4, LOC100506591, GPC5, DNM3, KCNJ2, ADAM19, CRLF1, WDR76, H1-0, WIF1, SCHIP1, CREB5, LOC100508591, ITGA11, ASRGL1, ABCG1, PCDHB14,
ENO3, MT-CO3, IGFBP5, PRTFDC1, NDNF, AHR, DNAJB9, CHUK, EGLN3, PKIG, SPAG1, PTN, F11R, MFAP4, MALL, WWP1, HERPUD2, WFDC1, ARHGAP42, CHST8, SPHK1, CPS1-IT1, SERPINI1, SPRTN, DLEU2,
NTN4, RGS18, F8, SELENOP, ACTG2, GPR183, PKIB, DAPL1, CYSLTR2, CDKN1B, GLIPR1, TUBE1, ZNF675, ZBTB34, BTBD18, MATN2, ALMS1-IT1, ZNF431, P2RY2, RERG, CKMT1A, C1D, ZNF468, LOC100506748, PLEKHG1,
GOLPH3, LOC101928893, FBN1

Down-regulated or lower (247):
GATB, H2BC21, ZNF629, NUP50-DT, CTDSPL, SCO2, WNT10B, BBS4, LINC01410, LOC100131564, EFCAB7, HSD3B7, FHIP1A, LOC100507307, PIH1D2, PPP2R2B, RSAD1, BCDIN3D, DPF2, AHNAK2, OSGEPL1, DIAPH2, KATNA1, TLCD1, NR1H3,
INPP5F, TMUB2, POP1, CXXC5, PSORS1C3, RAB24, HIRA, PIK3IP1-DT, TAF5L, LAS1L, H2AC8, LOC151878, GAFA3, LOC100506259, NOB1, PDCD2L, WDCP, CXCL8, ECSIT, GAGE12I, LINC00960, PURPL, KCNRG, PAXIP1-DT, SYTL5,
RPL22L1, FOSB, SH2D5, LRRK1, KCTD11, THNSL1, ALDH3A1, C11orf68, DAB1, EPB41L4A-AS1, RNF135, LOC100507448, RBM4B, PLIN3, C9ORF38, LOC101928865, ANXA11, GPX3, KIAA0753, TAF4B, HSD17B8, GABRE, NUDT1, GUSBP2, AP1M2,
LOC729162, LOC157562, LINC01012, QTRT1, BMF, ALAS1, KRT15, NEURL4, SLFN11, UNC5D, ANKRD20A9P, LINC01133, BLMH, MAP7D2, RAB3A, LMBR1L, LOC100505656, BEND6, GADD45B, OXSM, FOS, MEOX1, KRT10-AS1, RBMXL1, GABPB2,
LOC101929378, TWIST2, SPR, SLC25A22, FMC1, IRF1, GAGE8, TGIF2, LOC286437, APPL2, NPM3, URGCP, STARD13-AS, PRR34-AS1, COPS7A, MPP3, PLAC8, DNAJC17, ERCC6, PRKCSH, LMNB2, SNRNP35, POLQ, CPNE2, LOC642776,
C1orf35, AJUBA, HOXA2, MAFF, AASDH, CDC42EP1, POLR1E, MAF1, LIAS, DHRS3, FAM171B, TNIP2, SNHG8, PLCD4, GNRHR2, SOX12, DAPK1, MED20, LOC100130987, CFAP73, GPR63, PGBD3, FOXO4, MEF2C, ADRB2,
SMAD3, AP1S1, PALD1, IFT88, HACL1, CHCHD6, DVL1, LOC100130856, POLR2J2, AHRR, LOC646762, LOC100128868, CC2D2A, AQP11, AMOTL2, FHDC1, GSTM1, AARS1, LINC00597, LOC283861, MLST8, KIAA1671, GFOD1, ARB2A, DEDD2,
LOC440346, LTA4H, KRT19, TBKBP1, MRPS9, LOC100130360, INTS13, OCR1, KLHL11, DDX54, C19orf33, MAP3K15, EGR2, PPP1R26, LOC439911, MPV17L, MEGF6, MIR181A2HG, SMKR1, DARS2, OAZ2, PAQR7, MLH3, GUSBP15, RABL3,
LOC100507100, SSRP1, DHTKD1, ANKRD33B, CXCL1, RNF41, ARHGAP19, BABAM2-AS1, H2AC6, LOC100131262, COQ5, TLN2, LRRC37B, HRAS, HMMR-AS1, PDE2A, MYO18A, GRB14, HAS3, EIF3C, LOC100287024, ZFYVE21, PPL, LSM7, TOGARAM2,
STX19, RRN3P3, NUDT13, GTF3C5, FNBP1, IFI35, HMOX1, NANP, WDR46, UBAC2, UTP20, SUOX, LOC100272216, H3C10, NOP14, RPS16P5, MRPL46, TIPE1, EGR1, CXCL3, SLC9B2, UQCRC1

Gene set: HIRA KD human GSE45295 sample 2238
Study: GSE45295
